Organism: Rattus norvegicus
Source: Enrichr library DrugMatrix
Set type: genes differentially expressed in rat or human cells and tissues after a compound
Resource: https://ntp.niehs.nih.gov/drugmatrix/

Up-regulated or higher (295):
Perp Sdf2l1 Polg2 Glod5 Gsta3 Tpsb2 Tat Sertad1 Rps17 Gnmt Map2k5 Hsd17b10 Tacr1 Mtss1 Etfb Pld2 Tmem205 Cldn3 Nrep Stat2 Fbp1 Grhpr Cbr4 Ankrd46 Unc5a
Slc25a20 SULT1C1 Eif4a1 Araf Crym Mgmt Rpl35a Mat1a Hacl1 Psmb4 Cebpa Ugt2b15 Cp Ppp1cc Mat2b Papss1 Ftcd Nop53 Sdhb C1s Lamtor2 Acsm2 C4bpa Msrb1 Bach1
Ang Auh Klf9 Rab11a Lcat C1qb Fabp1 Cxadr Naxd Klkb1 Col18a1 Cyb5a Ctrl Nsa2 Pbld1 Retreg1 Adh4 Ppm1f Pcmtd2 Gcgr Cyp8b1 Cpq Churc1 C1qa Nipsnap3a
Baat Pck1 Slc38a3 Selenop Fetub Dapk1 Slc66a2 Faap24 Tsku Jade1 Eci3 Hand1 Pts Gdf15 Pfdn5 Slc37a4 Smpdl3a Asgr1 Eif2s2 Hspa8 Ccdc126 Trir Pfkfb1 Cyp7a1 Orm1
Gsta2 Pabir1 Cdc50a Pxmp2 Icam1 Zfand6 Hmga2 Bri3 Psme2 Kmt2b Hadhb Abcb11 Puf60 Akr1d1 Mrpl16 Mrps5 Tbca Cdv3l1 Apoa2 Rab29 Mrpl32 Psmd3 Popdc2 Cmbl Mtarc1
Slc38a4 Fmo1 Adhfe1 Hsd17b2 Slc10a1 Ak2 Tor1a Higd2a Gstt3 RGD1563521 Rpl6 Dpyd Nit2 Rps15 Zfp354a Ibsp C5h1orf50 Ndufs7 Pth2r Asgr2 Fmo3 Vps51 Sert1 Sult2a1 Tars1
Stmp1 Pigu Isca2 Tnfsf12 Mrpl9 Cyp2e1 Itih3 Rbis Sds Rpl39 Kdelr1 Polr2i Serpina3m Stac3 Ugp2 Cyp2a2 Zeb1 Stard10 Pkdcc Psmb10 Hoga1 Ccl6 Alb Lias Sfr1
Enpp2 Npc2 Nr0b2 Mbl1 Ccs Rpsa Trappc1 Serping1 Herpud1 Apoc1 Tmem223 Abhd8 Cdo1 Ppp4r3a Banf1 LOC100910973 Slco2b1 Dpp4 F10 C9 Lurap1l Slpi Usp2 Alas1 Rcl1
Tyrobp Aspg Tmbim6 Acaa2 Cavin3 Amacr Eif5 Gdi2 Fmo5 Akr1a1 Gch1 Plbd2 Clu Sar1b Cox7a2l Kcna2 Acp3 Nrbp2 Ccl22 Rarres2 Atp5f1a Grpel1 Prodh2 Nlgn2 Sars1
Fkbp1a Glyatl2 Rdh16 Il6r Zfp189 Etf1 Txn1 Gjb1 Cstb Nptxr Akr1c14 Decr1 Sult1e1 Cyp51 Ndufb8 Ephx1 Ppp1ca Ctdsp1 Retsat Tnf Bsg LOC679725 Gatad2b Sqor Isoc2b
Nudt4 Slc25a33 Azgp1 Nipsnap1 Mfsd2a C3 Klf15 Ddx1 Iah1 Smad5 Pxmp4 Abhd14b Clta Ninj1 Pecr Dnaja2 Serpina3c F5 Rrp7a Trappc6a Gc Cpt1a Proc CES5 Isyna1
Eif3h Ghdc Rida Katnbl1 Pklr Mag Slc22a18 Atp6v1c1 Serpind1 Itih4 Hexa Eef2 Stbd1 Slc27a2 Aox1 Agt Psmb7 Adra2b Adora3 Serpina11

Down-regulated or lower (305):
Abat, Acadl, Acadm, Acat1, Acly, Acox1, Acox2, Acsl1, Acss2, Acta2, Acy1, Adamts1, Adh1c, Adi1, Adipor2, Adtrp, Aldh3a2, Anapc5, Anp32a, Anp32e, Apcs, Apoa1, Apoa5, Apoe, Arhgef19,
Atf3, Atp1b1, Atp5f1c, Atp5mc1, Atp5mc2, Atp5mc3, Atp5pb, Atp5po, Avpr1a, Babam2, Bag3, Bcap31, Bckdhb, Bkgd, Bmal1, Bola1, Btf3, Btg2, C18h18orf32, C4bpb, Ca3, Calm2, Carhsp1, Ccdc47, Cd14,
Cd302, Cdc42, Cept1, Cfi, Chchd3, Chka, Chmp5, Cideb, Cisd1, Cisd3, Clpx, Cltc, Cmc1, Col4a1, Comt, Copa, Copb2, Cops6, Copz1, Coq3, Cox5a, Cox7b, Cpb2, Creg1, Creld2,
Crot, Csad, Cth, Cxcl1, Cxxc5, Cycs, Cyp17a1, Cyp1a2, Cyp2c11, Cyp2c22, Cyp2c6, Cyp2f4, Cyp3a23-3a1, Ddc, Depp1, Dhtkd1, Dlat, Dlc1, Dnajc15, Dpys, Echdc1, Eef1b2, Egfr, Ehhadh, Eif4g2,
Enpp3, Ergic1, Esd, Fads1, Fasn, Fbxo9, Fbxw5, Fgb, Fkbp11, Fos, Fth1, G0s2, G6pc1, Gadd45a, Gamt, Gbe1, Gck, Gckr, Gda, Gk, Gstm1, Haao, Hadh, Hbs1l, Hebp1,
Helz2, Hikeshi, Hmgn1, Hp, Hrg, HSD3B, Hspa5, Hspe1, Id2, Idi1, Ier2, Insig2, Jun, Kat2b, Kctd6, Kdelr2, Klf6, Kynu, Ldha, Ldhal1, Litaf, Lman1, LOC100125365, LOC302085, LOC685548,
Lrpprc, Magt1, Mal2, Manf, Mavs, Mdh2, Me1, Mgst1, Micos10, Mif, Mpc1, Mrfap1, Mrpl11, Mrpl15, Mrpl17, Mrps16, Mtarc2, Mtch2, Myd88, Myh9, Ndufa5, Ndufaf8, Ndufb10, Ndufb11, Ndufb5,
Ndufb7, Nfe2l2, Nfib, Nme2, Notch2, Nqo1, Nr1h4, Nsdhl, Nt5e, Nubp1, Ola1, Osgin1, Otc, P4hb, Pacc1, Pah, Parp16, Pdcd2, Pdia3, Pdia4, Pdia5, Pdk4, Pemt, Pet100, Pgam1,
Pgk1, Phb2, Phpt1, Pigr, Pitpnb, Plk2, Plpp3, Pmvk, Pnrc1, Pon1, Ppa1, Ppp1r3c, Prdx1, Psma5, Psma6, Psmb3, Psmc1, Psmd2, Psmd4, Psme1, Psmg1, Pttg1ip, Rab38, Rack1, Ran,
Rbbp7, Rbm8a, Rbp1, Rcbtb2, RGD1561181, RGD1564906, RGD1565157, RGD1565889, Rnase4, Rnf10, Rnf8, Rpl10, Rpl10a, Rpl12, Rpl32, Rps19, Rps3a, Rps6, Rps8, Rraga, Sdcbp, Sec11a, Sec11c, Secisbp2l, Selenof,
Sephs2, Serf2, Serp1, Shfl, Shmt2, Sigmar1, Slc16a1, Slc25a25, Slc25a30, Slc34a2, Slc39a8, Smpd1, Snrnp25, Snrpel1, Snx3, Sod1, Spcs3, Spp2, Srsf5, Ssr2, St3gal6, Stt3b, Sub1, Sult1a1, Sumo3,
Tcp1, Tent2, Tfrc, Timm23, Tle5, Tln2, Tmed10, Tmed7, Tmed9, Tmem256, Tmem50a, Tmem97, Tpt1, Tsc22d1, Tst, Ttc13, Tuba1b, Tubb4b, Upb1, Uqcrh, Urah, Vdac2, Vdac3, Vegfa, Vtn,
Wdr83os, Yipf5, Zfp36, Zfp36l1, Znrf1

Set: Bisphenol A-150 mg/kg in Corn Oil-Rat-Liver-3d
